Organism: Homo sapiens
Source: Harmonizome dataset Tahoe Therapeutics Tahoe 100M Perturbation Atlas
Set type: drug perturbation
Association: gene-drug perturbation associations by differential expression of gene following drug perturbation
Measurement: gene expression by RNA-seq

Increased expression (100):
HMGCS1, ACSS2, FTH1, ERBB2, VMP1, SCD, IGFBP5, GPRC5A, RNF19A, OSMR, CEMIP, TMEM165, ITGA2, RPS6KA3, ELOVL5, MUC6, MSMO1, ANKRD36C, PHLDB2, SEMA3C, ITCH, ACSL3, ELF3, DOCK5, SERPINB3,
TMEM45B, YWHAZ, NRIP1, SERPINB4, EZR, LDLR, RAB6A, NPC1, USP53, TOM1L1, CDH15, NTN4, KAZN, KIAA1217, MDM2, CFB, UBE2H, INSIG1, CD55, ABHD17C, FADS2, ELL2, HIF1A, ARID5B, CD46,
CCNL1, KLF6, TP53INP2, HS6ST3, ARHGAP29, DUSP16, PTPN12, SERPINA3, FDFT1, BCAR3, TC2N, GSK3B, VEGFA, SLC38A1, WASL, KDM7A, RESF1, SEC23A, PRAG1, ABCC3, IDI1, AHR, RAB22A, TSC22D2, S100A9,
PGK1, NT5C2, GALNT3, INPP4B, NEDD9, BCAS1, VAV3, SREBF2, ZFP36L1, DSG2, STRN3, NFKBIZ, ITGA3, CD9, PLK2, BASP1, ALCAM, SERINC3, NFKBIA, GPCPD1, SLC22A23, DUSP4, MAL2, ICAM1, EIF2AK3

Decreased expression (100):
RPL23, RPL19, INTS6, AGAP1, LUC7L3, HSP90AA1, CEP250, CDK12, GMDS, HNRNPA2B1, CATSPERB, HSPA5, RPL37A, YWHAB, ACTG1, SP100, DTNA, GRB10, PPP6R3, RPL35A, ZSWIM6, PITPNC1, DENND1A, FBXL20, STXBP4,
PLSCR2, GAPDH, RAB7A, IFI6, HNRNPC, PARP14, TPT1, UQCC1, PRRC2B, DNAH14, EFNA5, ARID4B, STAT1, VCP, RAD51B, RPS3, HSPD1, CDK13, EXOC4, GBE1, RTN3, PTK2, CANX, LPP, DDX60,
HSP90B1, RPS6KB1, STAU1, ZNF207, LARGE1, SHANK2, UBAP2, KRT86, ASCC3, POLD3, MCL1, RPL31, NDRG1, ANKRD11, AEBP2, PABPC1, MMP24OS, NUFIP2, IMMP2L, NIPBL, LOC112694756, DNAJA1, AHCTF1, EIF4G3, MSI2,
PARD3, PSMB3, LARP4B, ARIH1, ENO1, RCOR1, TBL1XR1, IGF1R, NEDD4L, SMG1, RPL27A, MED13, PRKCA, SAMD12, APPBP2, RPS6, ANKRD12, ANKHD1, ASAP1, SBF2, NABP1, EIF5B, RPS8, GNPDA1, RPL37

Gene set: Omeprazole (sodium)_BT-474
Omeprazole (sodium) perturbation in BT-474 cell line (Tahoe Therapeutics)
